Organism: Homo sapiens
Source: Harmonizome dataset CM4AI KOLF21J CRISPRi Gene Perturbation Atlas
Set type: gene perturbation
Association: gene-gene perturbation associations by differential expression of gene A following perturbation of gene B
Measurement: gene expression by RNA-seq

Increased expression (271):
DAO, OR52A5, SPINK6, TNFRSF6B, MUC1, PCDHB8, TMEM151A, OSGIN1, TNFSF15, IL5RA, OR2J3, PAX5, CSMD3, FBXL8, ZNF492, ZSCAN5B, CLDN2, VIT, CCDC17, LIPK, IZUMO4, RS1, CPNE5, GJA5, XPNPEP2,
PDE6A, PARP3, USP26, GABRA6, GPR22, GIMAP4, CORO6, BMP3, SP6, PRDM1, STEAP4, EPHB3, FGF6, PCDHGA12, PCDHGA11, SPDEF, HOXB3, OR5A1, GRIN2C, ATOH8, HBM, GFI1, DEFB106B, ADAMTSL5, TNFRSF9,
OR1L8, CPB1, CPB2, TTLL2, CLEC5A, OC90, SHE, NPIPA3, ACADL, SPATA31G1, MEIOSIN, ATP5MGL, JAML, CALHM5, FAM237B, EPOP, VSIR, DEFB108B, ELFN2, YIPF7, AVPR1A, ST6GALNAC1, ARMH2, IHO1, GLYATL1B,
SPMIP7, SPMIP9, LY6S, THSD8, FAM240A, NOTCH2NLB, FAM246C, H4C14, RHEX, SMIM43, OR52P1, SERTM2, BNC1, STX11, SLC2A9, C6, C7, PGLYRP1, SLC12A3, LOC124901872, KLRF1, KLRF2, ADGRG1, IL5, HAPLN2,
TMEM235, CBLN3, ASIC4, LTF, LRRN4CL, C1QTNF9B, PROZ, TREX2, DOK2, OR51M1, CD70, ATP4B, F5, GATA6, NDP, SDR16C5, SYT15, LIX1, MNX1, PCDHGB1, FAM163A, MAP3K19, C11orf16, SLC6A12, CPA2,
CBX8, MAMLD1, RANBP3L, CGB2, FAM209A, DDHD1, CDHR4, EBF2, MAGEA2B, AGXT2, HAMP, OTC, C11orf96, ARR3, CLRN1, CXCR6, HSPA1L, RSPH10B, VWA3B, PRH2, DAPL1, SLC6A20, UBXN10, CD27, CCNI2,
TSPAN19, ETV3L, NPM2, CHST5, DLX5, AGAP2, IL1B, CHI3L2, CYP26B1, KLK15, KLK12, LCNL1, PRR35, OCM, FGG, GFRAL, ITGA2, HS3ST6, LRRC74B, ABHD1, TMIGD3, TMIGD2, DBX2, FCAR, FAM25A,
NUTM2B, DDX4, SLC7A4, CHRM4, CABP4, ITPKA, RNF222, FGF10, MLC1, LRRC74A, RHAG, TCF21, SCGB1A1, VPREB3, ZC3H11B, GALNT5, DBH, ANGPTL6, ANXA8, GPR50, GJA9, TMED6, COL7A1, RIMS3, TACO1,
BTN3A1, ZFAND3, MANSC1, ULBP3, FRZB, BTK, NCAPG2, KIAA1549, CENPS, KMT5C, PIP4P2, FHIT, GPR176, ATF7IP2, FRS2, NTN4, NBPF10, ST3GAL3, AHNAK2, SH2D4B, ASAH2, SAPCD1, RIBC1, DEPDC4, SDHB,
SMARCD3, ADAM8, TBCC, SPACA9, NRDE2, ATP5MF, CITED4, AGAP4, IRF7, TICRR, ZNF618, HELZ2, B3GLCT, LOXL1, HFE, GJB7, COBLL1, AK4, SAMD8, RNF215, MSANTD3, NFKBID, ADGRL3, RAB28, ZBTB47,
DUSP6, ABHD17C, IFNGR1, ZNF589, LYPD1, SGO2, TRMT44, CRLF3, TTC14, FAXDC2, RSRC1, RING1, IL13RA1, PLOD3, PLK1, APP, NEB, PCDHAC1, FOXM1, TFDP1, ZNHIT2

Decreased expression (107):
- CD101 (CD101 molecule)
- TTBK1 (tau tubulin kinase 1)
- FAM229A (family with sequence similarity 229 member A)
- OLFML1 (olfactomedin like 1)
- NGEF (neuronal guanine nucleotide exchange factor)
- MUC19 (mucin 19, oligomeric (gene/pseudogene))
- IL1A (interleukin 1 alpha)
- SLC39A5 (solute carrier family 39 member 5)
- ARSA (arylsulfatase A)
- KRT86 (keratin 86)
- NGB (neuroglobin)
- KYNU (kynureninase)
- IL17D (interleukin 17D)
- ABCB11 (ATP binding cassette subfamily B member 11)
- ICAM5 (intercellular adhesion molecule 5)
- TSHR (thyroid stimulating hormone receptor)
- C1QTNF1 (C1q and TNF related 1)
- IER5L (immediate early response 5 like)
- FAM107A (family with sequence similarity 107 member A)
- SLC37A2 (solute carrier family 37 member 2)
- MIF (macrophage migration inhibitory factor)
- FCRL5 (Fc receptor like 5)
- MXRA5 (matrix remodeling associated 5)
- ORM2 (orosomucoid 2)
- IL1R1 (interleukin 1 receptor type 1)
- PNMA5 (PNMA family member 5)
- KLHDC1 (kelch domain containing 1)
- ESPNL (espin like)
- MEIS1 (Meis homeobox 1)
- TEX29 (testis expressed 29)
- FOLR1 (folate receptor alpha)
- ERAS (ES cell expressed Ras)
- LOXHD1 (lipoxygenase homology PLAT domains 1)
- AZGP1 (alpha-2-glycoprotein 1, zinc-binding)
- LRG1 (leucine rich alpha-2-glycoprotein 1)
- ZC3H12A (zinc finger CCCH-type containing 12A)
- SH2D7 (SH2 domain containing 7)
- BCL2L10 (BCL2 like 10)
- OTOF (otoferlin)
- VAV1 (vav guanine nucleotide exchange factor 1)
- PLAC1 (placenta associated 1)
- CSP2 (CS pseudogene 2)
- PRPH2 (peripherin 2)
- SRP14 (signal recognition particle 14)
- EIF3K (eukaryotic translation initiation factor 3 subunit K)
- FAM162B (family with sequence similarity 162 member B)
- EIF3L (eukaryotic translation initiation factor 3 subunit L)
- MGLL (monoglyceride lipase)
- MICAL2 (microtubule associated monooxygenase, calponin and LIM domain containing 2)
- MDK (midkine)
- SH3PXD2A (SH3 and PX domains 2A)
- EPB41L5 (erythrocyte membrane protein band 4.1 like 5)
- ZNF81 (zinc finger protein 81)
- TRIM61 (tripartite motif containing 61)
- CCDC160 (coiled-coil domain containing 160)
- TRPC3 (transient receptor potential cation channel subfamily C member 3)
- MTMR14 (myotubularin related protein 14)
- MED20 (mediator complex subunit 20)
- RHOJ (ras homolog family member J)
- C11orf65 (chromosome 11 open reading frame 65)
- SUPV3L1 (Suv3 like RNA helicase)
- MFSD6L (major facilitator superfamily domain containing 6 like)
- CCDC196 (coiled-coil domain containing 196)
- TMOD1 (tropomodulin 1)
- RIC3 (RIC3 acetylcholine receptor chaperone)
- IGSF23 (immunoglobulin superfamily member 23)
- MARCHF1 (membrane associated ring-CH-type finger 1)
- OPRM1 (opioid receptor mu 1)
- ATG9B (autophagy related 9B)
- PLXDC1 (plexin domain containing 1)
- CCNE1 (cyclin E1)
- TUBA1C (tubulin alpha 1c)
- SMIM18 (small integral membrane protein 18)
- RAB3IL1 (RAB3A interacting protein like 1)
- ZNF879 (zinc finger protein 879)
- BDP1 (BDP1 general transcription factor IIIB subunit)
- COPS6 (COP9 signalosome subunit 6)
- CMTM8 (CKLF like MARVEL transmembrane domain containing 8)
- C18orf54 (chromosome 18 open reading frame 54)
- ZC3H12C (zinc finger CCCH-type containing 12C)
- NT5C (5', 3'-nucleotidase, cytosolic)
- CARNMT1 (carnosine N-methyltransferase 1)
- TEX46 (testis expressed 46)
- RDH5 (retinol dehydrogenase 5)
- RAB7A (RAB7A, member RAS oncogene family)
- CALY (calcyon neuron specific vesicular protein)
- SPHK1 (sphingosine kinase 1)
- CD47 (CD47 molecule)
- SELENOK (selenoprotein K)
- LIG3 (DNA ligase 3)
- TIMM9 (translocase of inner mitochondrial membrane 9)
- MKS1 (MKS transition zone complex subunit 1)
- PCDH18 (protocadherin 18)
- FTCDNL1 (formiminotransferase cyclodeaminase N-terminal like)
- P4HA1 (prolyl 4-hydroxylase subunit alpha 1)
- CDCA5 (cell division cycle associated 5)
- SMG8 (SMG8 nonsense mediated mRNA decay factor)
- NUTF2 (nuclear transport factor 2)
- CHST15 (carbohydrate sulfotransferase 15)
- TSNARE1 (t-SNARE domain containing 1)
- GEM (GTP binding protein overexpressed in skeletal muscle)
- RPL3 (ribosomal protein L3)
- ABCB7 (ATP binding cassette subfamily B member 7)
- GSDMD (gasdermin D)
- CSRP2 (cysteine and glycine rich protein 2)
- BEX2 (brain expressed X-linked 2)
- MYO5C (myosin VC)

Gene list: NFKB1
nuclear factor of kappa light polypeptide gene enhancer in B-cells 1. This gene encodes a 105 kD protein which can undergo cotranslational processing by the 26S proteasome to produce a 50 kD protein. The 105 kD protein is a Rel protein-specific transcription inhibitor and the 50 kD protein is a DNA binding subunit of the NF-kappa-B (NFKB) protein complex. NFKB is a transcription regulator that is activated by various intra- and extra-cellular stimuli such as cytokines, oxidant-free radicals, ultraviolet irradiation, and bacterial or viral products. Activated NFKB translocates into the nucleus and stimulates the expression of genes involved in a wide variety of biological functions. Inappropriate activation of NFKB has been associated with a number of inflammatory diseases while persistent inhibition of NFKB leads to inappropriate immune cell development or delayed cell growth. Two transcript variants encoding different isoforms have been found for this gene. [provided by RefSeq, Sep 2009] (NCBI Entrez Gene Database, 4790)
